Silenced gene: SPRR2F
Species: Homo sapiens
Database: CM4AI KOLF21J CRISPRi Gene Perturbation Atlas, Harmonizome

Up-regulated genes (288):
CRACDL, ANAPC4, CLP1, C3orf18, GJC2, RALGAPB, PMP2, ATOH1, BRD4, DQX1, TCN1, IL9R, NPFF, IL36B, TAF12, ACVR2A, CES3, ZNF829, DEFB134, CYP3A43, C7orf57, MAB21L3, USP25, RFPL3, SLCO1B1,
PI16, DOK7, APBB3, SLC17A6, LOC122526780, EFCAB9, MICAL2, ZNF12, XCR1, SP100, HORMAD2, ZNF556, CSMD3, MS4A15, SIGLEC7, CACNA1I, ITIH6, IRAG2, HIC1, PPP1R14D, TAPBPL, TMEM86A, TMEM86B, CIMAP1D, F2RL3,
CNN1, ALKAL1, MANF, SLC47A2, UCN, XKR3, HSD17B8, FERMT3, CORO6, ULBP1, CRHR1, SPEF1, LECT2, PSMB7, SLC22A10, KLHL1, ANAPC2, C1orf146, DNAH2, GLDC, ACBD5, DRD5, CYP26B1, LITAFD, BDKRB2,
MEIOSIN, ERN1, PTPRQ, DNAH5, ARHGDIB, GIMAP2, DDTL, STAC, KRTAP5-11, PODN, KY, FGF9, POLE2, PRTN3, C2orf72, GPR180, KRAS, SOX10, ROM1, SLITRK1, GBA3, RPA4, PGAP4, ADAM29, ZNF300,
ICA1, KCNV1, RSPH10B, C3orf80, NLRP14, DUOX1, PCYT2, RAB27B, HES7, PRR7, UPK1A, TBX20, UGT2B4, SHD, CFAP45, ZSCAN9, LPCAT3, NGFR, ASB5, SAMD5, CADPS2, TNFSF4, HLA-G, ASTL, RGS11,
THRSP, DGKD, SYT15B, UGT1A8, HAO2, PIPOX, CLXN, CHD2, SERPINE2, IL1RN, SPINK1, RRM2B, FAM167B, AP3B2, MAPK8IP1, ASPDH, RBP4, PATZ1, ATRN, KCND3, CACNB4, TMEM229B, PCDH1, FAM199X, TSPAN16,
ADIRF, CALM3, SERPINI2, ALDH7A1, NT5C1B, DEMA1, UNC93A, RAB17, KMT2A, CYP2F1, LRRC61, SIX1, KHDC3L, GJA4, VSTM1, C1GALT1C1, MYPN, SULT1C4, ADGRG4, CYP4B1, SPNS2, GULP1, BRMS1, ERVW-1, MMP10,
KL, CFAP47, ACSM5, TMEM176B, FGF10, MAP2K4, ZNF92, TRIB1, RTTN, BTBD19, VIPAS39, TSHZ1, ATP10A, ZP3, IZUMO3, SLC36A3, PSKH2, TEX12, DUSP18, ARHGAP20, NRARP, GABRR2, LOC124903233, CFAP95, TMPRSS6,
OR13G1, FAM222B, GCLM, WDR11, PDE1C, JAML, C1QTNF9B, GAGE10, RAB3GAP1, COL4A2, OCSTAMP, NR4A3, CARMIL3, FABP12, GOT1, LCN2, AXL, C9orf153, CFAP65, CCKBR, SAG, C9, GMFG, SCGB1A1, GNG3,
OTUD6A, RBMS1, PADI6, TSSK4, OR6B1, PCDHAC1, DDX4, LOC107986837, GLI3, LVRN, WDR93, MSX2, KCNA1, CYP4Z1, TIGD3, CD93, NME7, SND1, CHL1, LPO, C10orf62, ARSH, CSF2RA, GLIPR1, MEIS1,
ADH1A, GRIN3B, CATIP, SPI1, KCNJ9, ARMCX1, OR6J1, GPX6, STOML3, KLLN, UBN1, SOX21, FGFBP2, SNX10, RNF11, MEIG1, SERTAD3, GCKR, C17orf113, TNFRSF18, ALOXE3, CLNK, SYNPO2L, DMRT1, ACTG2,
NDUFAF6, DYDC1, VTN, NOXRED1, IL17C, MC5R, HELT, TXNRD3, F5, TAF1D, PRAP1, TRAPPC13, IL17RB
